# AA-86-YY62_10uM

Organism: Homo sapiens
Source: Harmonizome dataset NIBR DRUG-seq U2OS MoA Box Gene Expression Profiles
Set type: drug perturbation
Association: gene-drug perturbation associations by differential expression of gene following drug perturbation
Measurement: gene expression by RNA-seq

Dose=10uM, Clioquinol, Antiamyloidogenic Agents;Chelating Agents;Carbonic Anhydrase Inhibitors targeting CA12 (Novartis, 2788)

Increased expression (247):
EIF4EBP1, UPP1, TRIB3, LARP6, DDIT4, SLC3A2, GDF15, CEBPB, RPS18, PYCR1, CHAC1, MTHFD2, PHGDH, EIF1, SQSTM1, SLC1A5, SPRR2D, CEBPG, NUPR1, SERPINE1, PCK2, DDIT3, EIF3C, HAX1, SESN2,
ASS1, IMPDH2, MRPL13, SHMT2, XBP1, HERPUD1, KCNG1, LONP1, RPL18, FKBP9, SFTPA2, ATF4, FHL2, AUP1, CCND2, RPL13A, COMT, GPT2, RPLP1, GTPBP2, ECI1, RPL36, RACK1, RPL8, KRT34,
RPL18A, TRIM25, BEX2, PHC2, EEF1D, PPP1R15A, RPS19, IMP4, SYTL1, S100P, RPL12, ESRP1, MYC, VGF, TXNRD1, TIMM44, EPAS1, RPL15, KLHDC7B, SUN3, CDC42EP1, ZNF598, HLA-B, RPL4, PHB2,
PSPH, ZFAND2A, PHLDA3, DDOST, MMP3, ETV5, SPRR2A, MDK, GRN, KIFC3, RBCK1, NOP53, RPL28, ANKRD11, RPL22L1, SPX, MFGE8, TSC22D3, PFDN2, TRAP1, UBC, RPL19, RPS3, INSC, FRG2,
NFE2L1, SCG5, SLC48A1, RPLP0, OSCAR, ITGB5, CSRP1, PEA15, MTHFD1L, EEF1B2, ARHGEF2, TSPO, APLP2, SMAGP, CDPF1, NPM3, TRMU, FOSL1, RPS11, YBX3, SPRR2B, RFNG, PTPRF, RPS10, TPT1,
PRNP, EIF3D, MED10, ZFAND3, GALE, CYSTM1, PABPC1L, ZNF593, FAAP20, SLC52A2, ATRAID, RELB, CST3, YIF1A, SEC14L2, CPSF4, STC2, UBXN1, WDR45, INHBE, GDAP1L1, COL4A2, OSMR, ETV4, SMOX,
VEGFA, SLC43A3, PLEKHF1, DDR2, RPS2, NCK2, CCL3, C15orf61, HSPA9, SEC14L3, RAB39B, PSAT1, SLC1A4, HLA-A, TRIM47, FLNC, PPP3CA, NFKBIL1, BLVRB, SLC9B2, FGF21, AREG, EPHA2, LTAP1, OLAH,
FTH1, LARP1, DOK7, MED8, DXO, ZNF641, CDC34, IFRD2, C8orf82, DHRS3, POLR3E, LURAP1L, NBEAL1, ASNS, BOD1, MILR1, SH2B3, FN1, MRPL34, NOB1, C11orf68, POLR3D, SPNS1, SEL1L3, ERP29,
DTD1, RPL29, RPSA, DOK5, PRELID3A, RPL34, FLNB, TSPAN4, UNC5B, LGALS3BP, COL12A1, TIMM17B, HLA-C, CTPS1, CCNB1IP1, G0S2, MICOS13, RANGRF, SLC7A5, AIMP2, FUT1, TP53I13, SLC6A9, KLF2, AMIGO2,
PDCD11, FGF13, TIMM9, DUSP12, DPH2, NGF, SH3BGRL2, CREB5, AEN, DLGAP4, PIGT, LAMP3, ERGIC3, OGFRL1, HMGA1, BAX, AKR1A1, NFKB2, ROBO3, ABHD16A, UBE2Z, NME2

Decreased expression (288):
TUBB DHRS2 JPT1 HSPA1A RRM2 TUBB4B PRDX1 CRYAB MAGED1 STMN1 SMIM29 BMP4 SDF2L1 BIRC5 EDN2 REXO2 POLR2L FDFT1 SRSF2 TPM1 SCD MARCKSL1 ERG28 TMSB4X PDLIM1
CLPTM1L HSPB1 CPA4 CALM2 AP1M2 KRT8 ANXA2 CXCL14 SH3D19 PGK1 DYNLL1 TGFBI NEDD8 MYL6 CNPY4 YWHAQ TRAPPC1 PDXK DHCR7 CENPX EIF4E2 LAMTOR5 CLDN4 DNAJA1 UQCR10
SNRNP25 FASN FEN1 CNN3 PTMA KRT75 DHCR24 MANF TUBA1B VPS72 PCLAF CALM1 MXRA8 ATOX1 DNAJB1 TPI1 UBL5 MICA WFDC3 CAV1 CDC42 DEF8 NDN SRP14 SOD1
CDKN3 CAVIN1 TMSB10 S100A10 DBI LAGE3 TUBA3C CCND3 PTTG1 UBE2C ATP5MC1 MAPK1IP1L TUBB2B ARL6IP1 DNAJC8 RAB15 TUBB2A HSPA8 RPS27L COPS9 PFDN1 SELENOW FADS2 TUBA4A GLS2
MSMO1 RASSF4 MAB21L4 PURB FOXO6 QPRT ZCCHC17 RBM14-RBM4 TUBB6 CYB5B FOXS1 UCP2 SRSF3 KANK2 UQCRQ WNT11 ANXA6 WFS1 TM4SF1 XRCC6 FKBP1A LRRN1 MVD COA3 DGCR8
S100A2 AURKA GLO1 TMEM97 MRFAP1 ASF1B CIC SACK1D PINK1 TUBA1A HNRNPD SLC25A1 FSCN1 CALM3 ID1 CDKN2D PPIA MVK PDPN NREP FZD2 POMP RRP36 HSPE1 RAN
AKR7A2 HAPLN1 SRSF9 NDUFA2 UGP2 DEPP1 ILF2 MTCH1 SNRPD3 CDCA8 PSRC1 ATP5PF PDZD2 CD9 SUMO2 SIVA1 SRSF7 BLOC1S6 SKA2 CDKN2C RPL36AL CA12 ASRGL1 SNRPG PRAME
TMEM14A ZWINT SPTB ENC1 TIMM23 NSDHL PLK2 NDUFS5 DYNLL2 COX7A2 CACYBP DLGAP5 CCND1 PGRMC1 THY1 GINS2 HTR1D SELENOK MCM3 LDHA CSDC2 CRELD2 CDA CBX2 ATP5MC3
APOLD1 GGT1 EID1 TCP1 SOCS1 VASH1 TFDP1 ARL4C UXT HSBP1 AP2M1 PSMB5 SEPHS1 PFKFB4 CMTM3 TUBA1C SMTN USB1 DDX24 CKS2 RAB3B UBE2L3 SNX5 MVP TUBG1
ATP5MF MLEC TK1 MAGEA1 MRPL14 KPNA2 CANT1 LMBR1 SFPQ SF3B5 MMP24 CBR1 SAC3D1 ARPC1A ARLN TCF19 ASXL1 SOX18 CCL26 MRPS34 SOX17 SKA3 NAP1L4 GM2A GINS1
HR SC5D MPP2 C1orf198 PSMD3 TMCC2 IGFBP5 RHOA JPT2 F2R MKI67 ARPC5 TBCD PGP TMEM37 NOP56 S1PR3 IDS GPRC5A ITGAE HMGCS1 CDK2AP2 GTF3C5 CNBD2 CBX1
CLTA EIF4G2 RAB8A CCNA2 CCNB1 FSTL1 HMGN2 PLIN3 KRTAP2-3 NPLOC4 HEXIM1 NANOS1 SFXN3

Link: https://pubchem.ncbi.nlm.nih.gov/compound/2788
